BI-3406_NCI-H23
Homo sapiens, Harmonizome dataset Tahoe Therapeutics Tahoe 100M Perturbation Atlas

BI-3406 perturbation in NCI-H23 cell line (Tahoe Therapeutics)

Set type: drug perturbation
Association: gene-drug perturbation associations by differential expression of gene following drug perturbation
Measurement: gene expression by RNA-seq

Increased expression (100):
AKAP12, HSP90AB1, EEF2, TPM3, HSP90B1, NFAT5, EEF1A1, RPL3, TXNRD1, GOLGB1, GFPT1, HIVEP2, UBC, ERRFI1, RACK1, HSPA8, HSP90AA1, STAT1, STC1, HERC4, HSPA5, PABPC1, PCBP2, COPA, DNAJA1,
RPS4X, NPM1, YBX1, SRRM2, HSPD1, YWHAZ, ZSWIM6, SNRNP200, RPL4, GOLGA4, HOMER1, PDIA6, EIF2AK2, PDE4D, INTS6, PRRC2A, TPI1, ELL2, HDLBP, PTPN11, NCKAP1, WNK1, SFPQ, PREPL, KTN1,
ADIPOR2, TFPI2, DDX5, ZFAND3, CRY1, CCT2, RPS2, DNAJC5, RPS27, RPS17, ACTN1, SPRED2, SRP54, UBAP2L, KMT5B, LOC112694756, PPP1R15A, EEF1G, PPP6R3, MCFD2, MYH9, HSPA9, RAB22A, GARS1, RAB10,
EIF4G1, CALU, TIPARP, MLEC, PTP4A2, MYO6, R3HDM2, MORF4L2, ADAR, STK4, SERINC3, TMEM41B, CLTC, IL6ST, RAB1A, KIF5B, LAMC1, TAPBP, ETS1, BRD2, KPNA4, CCT7, MKRN1, ARHGEF11, CSDE1

Decreased expression (100):
- ITPR2 (inositol 1,4,5-trisphosphate receptor type 2)
- IMMP2L (inner mitochondrial membrane peptidase subunit 2)
- RAD51B (RAD51 paralog B)
- TMSB10 (thymosin beta 10)
- RIMS2 (regulating synaptic membrane exocytosis 2)
- YBX3 (Y-box binding protein 3)
- PTMA (prothymosin alpha)
- PRELID2 (PRELI domain containing 2)
- ERC1 (ELKS/RAB6-interacting/CAST family member 1)
- MTHFD1L (methylenetetrahydrofolate dehydrogenase (NADP+ dependent) 1 like)
- TANC2 (tetratricopeptide repeat, ankyrin repeat and coiled-coil containing 2)
- GAPDH (glyceraldehyde-3-phosphate dehydrogenase)
- TAS2R14 (taste 2 receptor member 14)
- PHLDB2 (pleckstrin homology like domain family B member 2)
- ACTG1 (actin gamma 1)
- ATXN1 (ataxin 1)
- RPS21 (ribosomal protein S21)
- EXOC4 (exocyst complex component 4)
- ASAP1 (ArfGAP with SH3 domain, ankyrin repeat and PH domain 1)
- IGF1R (insulin like growth factor 1 receptor)
- RPL35A (ribosomal protein L35a)
- EML4 (EMAP like 4)
- SBF2 (SET binding factor 2)
- TM4SF1 (transmembrane 4 L six family member 1)
- AGAP1 (ArfGAP with GTPase domain, ankyrin repeat and PH domain 1)
- RYR3 (ryanodine receptor 3)
- PTK2 (protein tyrosine kinase 2)
- NCOA7 (nuclear receptor coactivator 7)
- SSH2 (slingshot protein phosphatase 2)
- CD2AP (CD2 associated protein)
- HLA-B (major histocompatibility complex, class I, B)
- OSMR (oncostatin M receptor)
- EIF4A1 (eukaryotic translation initiation factor 4A1)
- BASP1 (brain abundant membrane attached signal protein 1)
- KCNQ5 (potassium voltage-gated channel subfamily Q member 5)
- TPT1 (tumor protein, translationally-controlled 1)
- EFNA5 (ephrin A5)
- DNAH14 (dynein axonemal heavy chain 14)
- USP34 (ubiquitin specific peptidase 34)
- GBE1 (1,4-alpha-glucan branching enzyme 1)
- MYL12B (myosin light chain 12B)
- WDPCP (WD repeat containing planar cell polarity effector)
- UBR5 (ubiquitin protein ligase E3 component n-recognin 5)
- LUC7L3 (LUC7 like 3 pre-mRNA splicing factor)
- NLGN1 (neuroligin 1)
- MARCKS (myristoylated alanine rich protein kinase C substrate)
- ATRX (ATRX chromatin remodeler)
- SDK1 (sidekick cell adhesion molecule 1)
- CUX1 (cut like homeobox 1)
- PHF21A (PHD finger protein 21A)
- HMGA2 (high mobility group AT-hook 2)
- PHIP (PHIP subunit of CUL4-Ring ligase complex)
- NUCKS1 (nuclear casein kinase and cyclin dependent kinase substrate 1)
- BBX (BBX high mobility group box domain containing)
- ITSN1 (intersectin 1)
- SLC25A37 (solute carrier family 25 member 37)
- MT1X (metallothionein 1X)
- DENND5B (DENN domain containing 5B)
- CCDC91 (coiled-coil domain containing 91)
- THOC2 (THO complex subunit 2)
- RSF1 (remodeling and spacing factor 1)
- WSB1 (WD repeat and SOCS box containing 1)
- TRMT11 (tRNA methyltransferase 11)
- ZMYND8 (zinc finger MYND-type containing 8)
- CAPZA1 (capping actin protein of muscle Z-line subunit alpha 1)
- TFPI (tissue factor pathway inhibitor)
- PDE10A (phosphodiesterase 10A)
- SMC4 (structural maintenance of chromosomes 4)
- DIAPH3 (diaphanous related formin 3)
- TBC1D5 (TBC1 domain family member 5)
- RASSF8 (Ras association domain family member 8)
- EHBP1 (EH domain binding protein 1)
- TBC1D22A (TBC1 domain family member 22A)
- DIAPH2 (diaphanous related formin 2)
- NABP1 (nucleic acid binding protein 1)
- MAP4 (microtubule associated protein 4)
- DCUN1D4 (defective in cullin neddylation 1 domain containing 4)
- ZNF638 (zinc finger protein 638)
- BNC2 (basonuclin zinc finger protein 2)
- MKLN1 (muskelin 1)
- ZMYM2 (zinc finger MYM-type containing 2)
- ANKRD36B (ankyrin repeat domain 36B)
- RBM39 (RNA binding motif protein 39)
- ZBTB20 (zinc finger and BTB domain containing 20)
- RPTOR (regulatory associated protein of MTOR complex 1)
- SUMF1 (sulfatase modifying factor 1)
- PITPNC1 (phosphatidylinositol transfer protein cytoplasmic 1)
- LPP (LIM domain containing preferred translocation partner in lipoma)
- ANKRD12 (ankyrin repeat domain 12)
- SUPT3H (SPT3 homolog, SAGA and STAGA complex component)
- PHF20 (PHD finger protein 20)
- SMYD3 (SET and MYND domain containing 3)
- BIRC6 (baculoviral IAP repeat containing 6)
- ASH1L (ASH1 like histone lysine methyltransferase)
- CNKSR3 (CNKSR family member 3)
- SAMD4A (sterile alpha motif domain containing 4A)
- NCOR1 (nuclear receptor corepressor 1)
- SPIDR (scaffold protein involved in DNA repair)
- RBMX (RNA binding motif protein X-linked)
- FMN1 (formin 1)
